# GCGR

Organism: Homo sapiens
Source: Harmonizome dataset LINCS L1000 CMAP CRISPR Knockout Consensus Signatures
Set type: gene perturbation
Association: gene-gene associations by differential expression of gene A following perturbation of gene B
Measurement: gene expression by L1000 assay

glucagon receptor. The protein encoded by this gene is a glucagon receptor that is important in controlling blood glucose levels. Defects in this gene are a cause of non-insulin-dependent diabetes mellitus (NIDDM).[provided by RefSeq, Jan 2010] (NCBI Entrez Gene Database, 2642)

Increased expression (250):
EIF5A, HSPB1, CSGALNACT1, DDR2, LMO3, ZNF318, LCN2, S100A8, CHAC1, OPHN1, EPCAM, S100A12, SCD5, OLFM4, NUDT9, MKNK2, NRN1, ADD3, ANXA1, MNDA, HBB, SERINC5, SERPINB9, CDH1, SLC5A6,
PPP3CA, FZD6, WDR7, HAL, S100P, SELL, RELN, TCF7, SLC1A1, NEBL, ADAT1, SLC39A8, CRABP1, NTS, PCP4, CDH3, PDCD4, IRS2, SFRP1, GPM6B, EIF2S3, LEF1, HS2ST1, ALOX5, MPO,
VLDLR, FCN1, RNASE2, TMX4, CASP2, EPB41L4B, ZNF721, RFC5, ELANE, LXN, ROBO1, CSTA, PLIN2, TCIM, GUCY2C, MANSC1, CLEC2B, HNRNPH1, SPOCK1, LPGAT1, SH3YL1, TCN1, C7, IKZF1, LY75,
PSAT1, FGF13, FAM111A, POU2AF1, ERAP2, CD200, ADGRG6, CSF3R, LGALS13, MAOA, PDE4B, MS4A3, PLN, PRKACB, TRIM22, CYRIA, MFAP3L, ELF1, DCT, NRGN, PTCH1, ALDH5A1, RNF144A, CYP2B6, CYBB,
TOB1, DLK1, PIK3IP1, CFD, ALCAM, DCLK1, GULP1, GPRASP1, CFI, MBNL1, CCNG1, CXCL8, CXCR4, PCSK1, NME4, SORL1, ALDH1A1, CYB5R2, FCGR3B, CMPK1, BANK1, P2RX5, PCLO, CHPT1, LTF,
IL20RA, CDS1, PRG2, NEK2, TXNIP, PTGES, GPA33, MS4A1, DTX4, IARS2, FYB1, PAX5, OAS3, NMU, LYN, CPS1, TESC, CXCL5, MGP, GNPTAB, MTARC1, TFF3, NTRK2, MAP3K5, WWOX,
CXCL12, SERPINB5, APLP2, SMARCC1, DHRS3, PF4, ESR1, HNRNPL, AQP9, METRN, PGAP4, ZNF652, PLK1, CYP4F3, GRB14, HAUS2, SLC38A2, SYK, EXT2, LMO2, MYO1C, PRUNE2, CD3E, ZFP36L2, TMEM63A,
COL1A2, NKX2-1, SLC35A3, SORD, CEACAM5, PPP3R1, RNASE3, ESRP1, POU4F1, STOM, ARHGAP15, SYT1, TMC5, LILRA2, ARL6IP1, AFF1, FOXE1, CD55, OVGP1, ZNF160, TG, STEAP1, ATP8A1, CCNI, GLIPR1,
HLA-DOB, PRKCQ, NID1, RTCA, H2BC5, CANX, RARRES1, LMOD1, PACSIN3, ATP5MC2, NSG1, DNTT, CAV1, HIRA, PLP1, R3HDM2, VCAN, ATP1B3, ZHX2, PLA2G12A, CTNNA2, HELLS, ERP29, CYBA, FEZ1,
SYNE2, PGAP2, C1orf115, BCL11A, KLRB1, CYP1A2, DHCR24, EIF4B, TRIM2, CHRDL1, PDZK1IP1, APOBEC3A, DUOX2, TGFA, ACSM3, GAD1, DPYSL3, GREB1, ARNT2, NRXN3, CXCL1, CKS2, MKI67, PPIB, AKAP7

Decreased expression (249):
SPRED2, ADO, MMP1, C1QA, POSTN, S100A2, GPX3, TIMP3, SELENOP, PTN, CXCL13, C1QB, KRT14, CD9, VCAM1, HNMT, ANPEP, TNNT1, COG7, CP, SOWAHC, PKM, PMP22, CAPG, LIMA1,
TXLNA, DUSP5, WASL, RTN2, DYNLL1, CCND1, TM4SF1, ELN, EGR2, TNC, TIMM22, ENPP2, SERPING1, TCTA, ISLR, TNS3, ANGPT1, DAB2, CXCL9, RARRES2, LMNA, LOXL1, OLFML2A, SFN, TMEM176B,
CXCL10, NYNRIN, BCAT2, COL5A1, DUSP2, SIX1, PDGFC, KRT17, MEIS1, SPATA20, PGAM1, FAM30A, HTRA1, SLCO2B1, PALLD, CDH11, CLEC3B, CXCL14, GPNMB, MIR22HG, CPVL, SDC4, CLTC, KRT18, SMPDL3A,
LPAR1, BATF3, PLAU, PDE4DIP, LOXL2, GPR137B, LRRC17, NOTCH1, SPINK2, SIX2, RNASE1, PTGER4, PHLDA2, KRT5, HOXB2, EMP3, COMP, TAX1BP3, KRT16, COXFA4L2, CREB1, ACTN4, CTNS, ABCC3, RIT1,
TMEM14A, SH3BP4, SMAD7, SPATS2L, CKM, TGFB3, PSMD10, KRT19, AKAP8L, PHLDA1, FAM110B, EHD2, LAMB3, BBOX1, GSTA4, PCDH17, PFKP, RBPJ, KANK2, RPA3, SPRY2, EMP1, SPARCL1, IL1RAP, SEPTIN10,
SPART, MSC, LAPTM4B, ATP13A3, PDGFRB, AHR, AMDHD2, PLD3, CTSB, PIEZO2, OBSL1, SGCB, BIK, CD14, SDC2, PEG10, ARMCX6, FXYD1, CSF2RA, PRR5, IL17B, MYC, BHMT2, SPP1, ANGPTL2,
RGL1, EHD4, NELL1, NXN, DDX39A, ANKRD10, PXDC1, DVL2, UAP1, ITGB2, PTP4A3, DUSP14, FIS1, RABAC1, AGT, DIPK1A, LITAF, MVP, IGFBP4, AKR1A1, ADORA2B, COL11A1, PLXDC1, RGCC, SHOX2,
CPSF4, MLF2, WT1, S100A10, MRPL12, BST2, NPR3, HES1, EGFL6, CALML3, GADD45A, ARHGAP22, AKAP9, RGS13, PLAGL1, ASAP3, CA2, HLA-DPA1, STAB1, PHACTR2, TGM1, EDNRA, TRIP10, LHFPL6, FRMD4B,
SLC9D1, TFEC, TBCB, CTSD, MAPK6, PFN2, AHDC1, SLC12A7, RUNX1, DENND2A, LDLRAD4, YTHDF1, GRAMD2B, C2, MBL2, TRIO, ADIPOR2, CMAHP, MN1, SLC39A14, SOCS5, PIM1, RIN2, AURKB, VASH1,
GLS, RPL39L, FN1, AGO3, PLCE1, AKR1C2, AMOTL2, NCOR2, GRAMD4, NUPR1, SLIT2, MAP4K5, STK26, ABCG1, PRMT1, TAGLN2, SLC38A6, SNAPC1, UCK2, CD74, COLEC12, FUCA1, MYH3, COPS7A

Link: https://ncbi.nlm.nih.gov/gene/2642
